GSE59143 PregnantIsletGraft Mm Chip Islets
Homo sapiens, Enrichr library Diabetes Perturbations GEO 2022

Study: GSE59143
Set type: genes differentially expressed in disease samples or models against controls
Resource: https://appyters.maayanlab.cloud/#/Gene_Expression_T2D_Signatures

Down-regulated or lower (158):
WNT5A, C2, SNTG2, OAS2, CDH3, PROK1, IFI44, COL4A1, SLC2A13, GYPA, PLXNA4, COL6A2, FMO1, PPIC, AGRN, MATN2, PODXL, ABCC3, NAPSA, CHGB, TPH2, ESYT1, MYRF, OGDHL, GABBR2,
MN1, ALDH1A1, LAMA4, VASN, PLB1, NEB, ECM1, TNFRSF11B, CD5L, LRRC55, LTBP2, LONRF3, ALOX15, SLC4A1, NID2, GDE1, COL4A2, AMIGO3, CRISPLD2, FKBP11, UPK1B, MCTP1, PBK, ATP8A1, HTRA1,
FN1, FBLN2, HSPB1, PRLR, PTPRB, FMO4, UGT3A2, ENOX1, SLC6A8, SRM, SPRED2, YARS2, TNC, HDC, TGFB3, LACTBL1, THBS1, EFEMP1, SLC50A1, PIEZO1, HCN1, ENG, MGP, CSPG5, ANXA1,
B3GALNT1, ANGPTL7, RPS28, PTPRQ, FLT4, TNS1, TIMP3, FAM110C, LOXL1, LRRN4, HMCN1, KCNK10, FLRT2, C3, TMEM38B, PTGFRN, IVD, NFIB, SLC22A13, EDEM1, GPNMB, TMED3, SYVN1, EHHADH, DHCR7,
ALDH9A1, SFTPD, SLC3A1, PKHD1L1, ADGRL4, CD93, LRP2, CISH, MMRN1, SLIT3, KDR, ERN1, AEBP1, CREB3L1, JCHAIN, DERL3, WT1, TMEM255A, HSBP1, ENPP2, KRT86, PODN, CD200, DISP2, PEG10,
GSTP1, ITGBL1, SLC6A18, SLC16A4, IFIT3, CNTN3, GUCA2B, WIPI1, SH3PXD2A, FLT1, CUBN, ADGRD1, TPH1, SFRP2, TIE1, PRKD1, IRF7, BNC1, FLNC, CLDN8, MEP1B, BMP1, ACE, UGT3A1, EPHB1,
SLC22A7, CCDC80, AADAT, SLC27A2, DNAJB9, FBLN5, EMCN, CPZ
